Organism: Homo sapiens
Source: Harmonizome dataset LINCS L1000 CMAP Signatures of Differentially Expressed Genes for Small Molecules
Set type: small molecule perturbation
Association: gene-small molecule associations by differential expression of gene following small molecule perturbation
Measurement: gene expression by L1000 assay

Increased expression (96):
- 1060P11.3
- ABCC3 (ATP binding cassette subfamily C member 3)
- ACKR3 (atypical chemokine receptor 3)
- ALDOC (aldolase, fructose-bisphosphate C)
- ANGPTL4 (angiopoietin like 4)
- ANXA1 (annexin A1)
- APOD (apolipoprotein D)
- ASPH (aspartate beta-hydroxylase)
- BTG1 (BTG anti-proliferation factor 1)
- C1QB (complement C1q B chain)
- C1RL (complement C1r subcomponent like)
- C3 (complement C3)
- CAMK2N1 (calcium/calmodulin dependent protein kinase II inhibitor 1)
- CD163 (CD163 molecule)
- CDKN1A (cyclin dependent kinase inhibitor 1A)
- CEACAM6 (CEA cell adhesion molecule 6)
- CFB (complement factor B)
- CFD (complement factor D)
- COL1A1 (collagen type I alpha 1 chain)
- COL6A1 (collagen type VI alpha 1 chain)
- CTSL (cathepsin L)
- DDIT4 (DNA damage inducible transcript 4)
- DHRS7 (dehydrogenase/reductase 7)
- DKK3 (dickkopf Wnt signaling pathway inhibitor 3)
- ECM1 (extracellular matrix protein 1)
- ENO2 (enolase 2)
- EPHX1 (epoxide hydrolase 1)
- F13A1 (coagulation factor XIII A chain)
- FADS1 (fatty acid desaturase 1)
- FGFR1 (fibroblast growth factor receptor 1)
- FOXO4 (forkhead box O4)
- GLRX (glutaredoxin)
- GLUL (glutamate-ammonia ligase)
- GNG11 (G protein subunit gamma 11)
- GPNMB (glycoprotein nmb)
- HLA-B (major histocompatibility complex, class I, B)
- HMOX1 (heme oxygenase 1)
- IDH1 (isocitrate dehydrogenase (NADP(+)) 1)
- IFI27 (interferon alpha inducible protein 27)
- IFI6 (interferon alpha inducible protein 6)
- IFITM1 (interferon induced transmembrane protein 1)
- IGF2BP3 (insulin like growth factor 2 mRNA binding protein 3)
- IGFBP6 (insulin like growth factor binding protein 6)
- ISLR (immunoglobulin superfamily containing leucine rich repeat)
- KRT23 (keratin 23)
- LGALS1 (galectin 1)
- LPAR6 (lysophosphatidic acid receptor 6)
- LY96 (lymphocyte antigen 96)
- MAOA (monoamine oxidase A)
- MLLT11 (MLLT11 transcription factor 7 cofactor)
- MTSS1 (MTSS I-BAR domain containing 1)
- MVP (major vault protein)
- NDRG1 (N-myc downstream regulated 1)
- NFIL3 (nuclear factor, interleukin 3 regulated)
- NRN1 (neuritin 1)
- NT5E (5'-nucleotidase ecto)
- NUCB2 (nucleobindin 2)
- NUPR1 (nuclear protein 1, transcriptional regulator)
- PAM (peptidylglycine alpha-amidating monooxygenase)
- PCK2 (phosphoenolpyruvate carboxykinase 2, mitochondrial)
- PFKM (phosphofructokinase, muscle)
- PLA2G2A (phospholipase A2 group IIA)
- PLCB1 (phospholipase C beta 1)
- PLEKHB1 (pleckstrin homology domain containing B1)
- PLIN2 (perilipin 2)
- PLTP (phospholipid transfer protein)
- POLD4 (DNA polymerase delta 4, accessory subunit)
- PSAP (prosaposin)
- PYGL (glycogen phosphorylase L)
- RNASE1 (ribonuclease A family member 1, pancreatic)
- ROBO1 (roundabout guidance receptor 1)
- S100A8 (S100 calcium binding protein A8)
- SAT1 (spermidine/spermine N1-acetyltransferase 1)
- SCGB1D2 (secretoglobin family 1D member 2)
- SCPEP1 (serine carboxypeptidase 1)
- SELENBP1 (selenium binding protein 1)
- SGK1 (serum/glucocorticoid regulated kinase 1)
- SLC11A2 (solute carrier family 11 member 2)
- SLC1A1 (solute carrier family 1 member 1)
- SLC2A6 (solute carrier family 2 member 6)
- SOD2 (superoxide dismutase 2)
- STMN2 (stathmin 2)
- SULT1A1 (sulfotransferase family 1A member 1)
- SYNE3 (spectrin repeat containing nuclear envelope family member 3)
- SYNGR3 (synaptogyrin 3)
- SYT1 (synaptotagmin 1)
- THBS2 (thrombospondin 2)
- TMSB15A (thymosin beta 15A)
- TPM2 (tropomyosin 2)
- TPP1 (tripeptidyl peptidase 1)
- TRD (T cell receptor delta locus)
- TSKU (tsukushi, small leucine rich proteoglycan)
- TWF2 (twinfilin actin binding protein 2)
- UBE2L6 (ubiquitin conjugating enzyme E2 L6)
- VSIG4 (V-set and immunoglobulin domain containing 4)
- VTCN1 (V-set domain containing T cell activation inhibitor 1)

Decreased expression (47):
ADI1, ATAD2, BIRC5, BLM, BOP1, BRCA1, CCNA2, CDC20, CDC25A, CXCL13, DBF4, DCK, DPH2, DTL, EIF1AX, ENPP2, GINS2, GRWD1, ICAM3, LIG1, MAD2L1, MCM4, MCM5, MRPS2, MYCBP,
NFIB, NPM3, NUP98, PAEP, PBK, PCNA, PLK1, POLE2, PPIF, RFC2, RFC3, RFC5, RPA3, SCEL, SPC25, SRM, SUV39H1, TACC3, TIPIN, TYMS, UBE2S, VRK1

Set: BRD-K98834634_-666_MCF7_24.0_h_10.0_um
